Set: Quinestrol_NCI-H661
Species: Homo sapiens
Database: Harmonizome dataset Tahoe Therapeutics Tahoe 100M Perturbation Atlas
Description: Quinestrol perturbation in NCI-H661 cell line (Tahoe Therapeutics)
Set type: drug perturbation
Association: gene-drug perturbation associations by differential expression of gene following drug perturbation
Measurement: gene expression by RNA-seq

Increased expression (100):
- FNDC3B (fibronectin type III domain containing 3B)
- TSC22D2 (TSC22 domain family member 2)
- NTM (neurotrimin)
- KDM3A (lysine demethylase 3A)
- RALGAPA1 (Ral GTPase activating protein catalytic subunit alpha 1)
- DSCAM (DS cell adhesion molecule)
- PICALM (phosphatidylinositol binding clathrin assembly protein)
- HDAC9 (histone deacetylase 9)
- SAMD4A (sterile alpha motif domain containing 4A)
- UTRN (utrophin)
- RERE (arginine-glutamic acid dipeptide repeats)
- HYCC1 (hyccin PI4KA lipid kinase complex subunit 1)
- PDS5B (PDS5 cohesin associated factor B)
- PTK2 (protein tyrosine kinase 2)
- STRN3 (striatin 3)
- RAPGEF2 (Rap guanine nucleotide exchange factor 2)
- PPP6R3 (protein phosphatase 6 regulatory subunit 3)
- APP (amyloid beta precursor protein)
- TRIO (trio Rho guanine nucleotide exchange factor)
- ATXN2 (ataxin 2)
- STAG2 (STAG2 cohesin complex component)
- HSPA5 (heat shock protein family A (Hsp70) member 5)
- KDM4C (lysine demethylase 4C)
- FOXO1 (forkhead box O1)
- PUM2 (pumilio RNA binding family member 2)
- HNRNPC (heterogeneous nuclear ribonucleoprotein C)
- NEK7 (NIMA related kinase 7)
- DYNC1H1 (dynein cytoplasmic 1 heavy chain 1)
- CRIM1 (cysteine rich transmembrane BMP regulator 1)
- KDM6A (lysine demethylase 6A)
- SMG7 (SMG7 nonsense mediated mRNA decay factor)
- PPP4R1 (protein phosphatase 4 regulatory subunit 1)
- MEF2A (myocyte enhancer factor 2A)
- ATXN1 (ataxin 1)
- CALU (calumenin)
- PUM1 (pumilio RNA binding family member 1)
- AHNAK (AHNAK nucleoprotein)
- UBE2H (ubiquitin conjugating enzyme E2 H)
- PLCB4 (phospholipase C beta 4)
- SIPA1L1 (signal induced proliferation associated 1 like 1)
- GMDS (GDP-mannose 4,6-dehydratase)
- RCOR1 (REST corepressor 1)
- RICTOR (RPTOR independent companion of MTOR complex 2)
- RYBP (RING1 and YY1 binding protein)
- ZSWIM6 (zinc finger SWIM-type containing 6)
- AMBRA1 (autophagy and beclin 1 regulator 1)
- WAC (WW domain containing adaptor with coiled-coil)
- DLG1 (discs large MAGUK scaffold protein 1)
- RAB30 (RAB30, member RAS oncogene family)
- PCBP2 (poly(rC) binding protein 2)
- ROBO2 (roundabout guidance receptor 2)
- PRR16 (proline rich 16)
- GLS2 (glutaminase 2)
- CDC73 (cell division cycle 73)
- EP300 (EP300 lysine acetyltransferase)
- USP9X (ubiquitin specific peptidase 9 X-linked)
- ZNF638 (zinc finger protein 638)
- ZFAND3 (zinc finger AN1-type containing 3)
- GPCPD1 (glycerophosphocholine phosphodiesterase 1)
- SFPQ (splicing factor proline and glutamine rich)
- GPC4 (glypican 4)
- YAP1 (Yes1 associated transcriptional regulator)
- XPO1 (exportin 1)
- ZNF292 (zinc finger protein 292)
- HUWE1 (HECT, UBA and WWE domain containing E3 ubiquitin protein ligase 1)
- DENND4C (DENN domain containing 4C)
- NCKAP1 (NCK associated protein 1)
- UBR5 (ubiquitin protein ligase E3 component n-recognin 5)
- SPTBN1 (spectrin beta, non-erythrocytic 1)
- MARCHF7 (membrane associated ring-CH-type finger 7)
- UBQLN1 (ubiquilin 1)
- USP3 (ubiquitin specific peptidase 3)
- DDX3X (DEAD-box helicase 3 X-linked)
- RBM20 (RNA binding motif protein 20)
- NEBL (nebulette)
- GFPT1 (glutamine--fructose-6-phosphate transaminase 1)
- OGA (O-GlcNAcase)
- MMAB (metabolism of cobalamin associated B)
- NPM1 (nucleophosmin 1)
- MACF1 (microtubule actin crosslinking factor 1)
- PRTG (protogenin)
- RAB1A (RAB1A, member RAS oncogene family)
- DNAJC5 (DnaJ heat shock protein family (Hsp40) member C5)
- TANC2 (tetratricopeptide repeat, ankyrin repeat and coiled-coil containing 2)
- CANX (calnexin)
- FAM168A (family with sequence similarity 168 member A)
- OSBPL8 (oxysterol binding protein like 8)
- PTPRJ (protein tyrosine phosphatase receptor type J)
- CRY1 (cryptochrome circadian regulator 1)
- PARD3B (par-3 family cell polarity regulator beta)
- PDK3 (pyruvate dehydrogenase kinase 3)
- SUPT5H (SPT5 homolog, DSIF elongation factor subunit)
- TOX (thymocyte selection associated high mobility group box)
- PJA2 (praja ring finger ubiquitin ligase 2)
- RIMKLB (ribosomal modification protein rimK like family member B)
- UBN2 (ubinuclein 2)
- MAGI3 (membrane associated guanylate kinase, WW and PDZ domain containing 3)
- AKAP13 (A-kinase anchoring protein 13)
- QKI (QKI, KH domain containing RNA binding)
- RBM33 (RNA binding motif protein 33)

Decreased expression (100):
- VIM (vimentin)
- TMSB10 (thymosin beta 10)
- ERBB4 (erb-b2 receptor tyrosine kinase 4)
- GAPDH (glyceraldehyde-3-phosphate dehydrogenase)
- RPS16 (ribosomal protein S16)
- RPS6 (ribosomal protein S6)
- COL11A1 (collagen type XI alpha 1 chain)
- ACTG1 (actin gamma 1)
- RPL35A (ribosomal protein L35a)
- PTMA (prothymosin alpha)
- HSP90AA1 (heat shock protein 90 alpha family class A member 1)
- HSPD1 (heat shock protein family D (Hsp60) member 1)
- NUCKS1 (nuclear casein kinase and cyclin dependent kinase substrate 1)
- RPS8 (ribosomal protein S8)
- MDK (midkine)
- PCLO (piccolo presynaptic cytomatrix protein)
- PCDH9 (protocadherin 9)
- RPL11 (ribosomal protein L11)
- CENPF (centromere protein F)
- PEG10 (paternally expressed 10)
- TOP2A (DNA topoisomerase II alpha)
- COL1A2 (collagen type I alpha 2 chain)
- RPS19 (ribosomal protein S19)
- ISG15 (ISG15 ubiquitin like modifier)
- B2M (beta-2-microglobulin)
- GNAS (GNAS complex locus)
- TPT1 (tumor protein, translationally-controlled 1)
- NACA (nascent polypeptide associated complex subunit alpha)
- MYL12B (myosin light chain 12B)
- HCN1 (hyperpolarization activated cyclic nucleotide gated potassium channel 1)
- HSPB1 (heat shock protein family B (small) member 1)
- RPL23 (ribosomal protein L23)
- PFN1 (profilin 1)
- GPC3 (glypican 3)
- CDH10 (cadherin 10)
- RPLP1 (ribosomal protein lateral stalk subunit P1)
- MKI67 (marker of proliferation Ki-67)
- MARCKS (myristoylated alanine rich protein kinase C substrate)
- TMSB4X (thymosin beta 4 X-linked)
- NRG1 (neuregulin 1)
- RPS12 (ribosomal protein S12)
- RPL37 (ribosomal protein L37)
- EIF1 (eukaryotic translation initiation factor 1)
- CBX3 (chromobox 3)
- SOX2 (SRY-box transcription factor 2)
- CSMD3 (CUB and Sushi multiple domains 3)
- CDH6 (cadherin 6)
- TPR (translocated promoter region, nuclear basket protein)
- RPS21 (ribosomal protein S21)
- CTNNA3 (catenin alpha 3)
- RPL37A (ribosomal protein L37a)
- RPLP0 (ribosomal protein lateral stalk subunit P0)
- GULP1 (GULP PTB domain containing engulfment adaptor 1)
- UACA (uveal autoantigen with coiled-coil domains and ankyrin repeats)
- CNRIP1 (cannabinoid receptor interacting protein 1)
- FBL (fibrillarin rRNA 2'-O-methyltransferase)
- POTEF (POTE ankyrin domain family member F)
- ITGAV (integrin subunit alpha V)
- PPDPF (pancreatic progenitor cell differentiation and proliferation factor)
- ATP5F1B (ATP synthase F1 subunit beta)
- BNIP3 (BCL2 interacting protein 3)
- PSMA7 (proteasome 20S subunit alpha 7)
- RPL34 (ribosomal protein L34)
- FTL (ferritin light chain)
- YWHAB (tyrosine 3-monooxygenase/tryptophan 5-monooxygenase activation protein beta)
- RPL19 (ribosomal protein L19)
- RPL12 (ribosomal protein L12)
- RPLP2 (ribosomal protein lateral stalk subunit P2)
- TENM2 (teneurin transmembrane protein 2)
- RPL7 (ribosomal protein L7)
- RBM25 (RNA binding motif protein 25)
- ATP5F1E (ATP synthase F1 subunit epsilon)
- RPS3 (ribosomal protein S3)
- CADM2 (cell adhesion molecule 2)
- RFPL4B (ret finger protein like 4B)
- MEIS2 (Meis homeobox 2)
- RPL31 (ribosomal protein L31)
- SNX6 (sorting nexin 6)
- RPS25 (ribosomal protein S25)
- CENPE (centromere protein E)
- RPL5 (ribosomal protein L5)
- RPL30 (ribosomal protein L30)
- MT2A (metallothionein 2A)
- RPL36 (ribosomal protein L36)
- RAI1 (retinoic acid induced 1)
- SERBP1 (SERPINE1 mRNA binding protein 1)
- RPL28 (ribosomal protein L28)
- APOE (apolipoprotein E)
- RPS28 (ribosomal protein S28)
- ARL6IP1 (ARL6 interacting reticulophagy regulator 1)
- ZFP36L1 (ZFP36 like 1 zinc finger CCCH-type)
- RPS13 (ribosomal protein S13)
- GOLGB1 (golgin B1)
- FBXO17 (F-box protein 17)
- METAP2 (methionyl aminopeptidase 2)
- ARHGAP15 (Rho GTPase activating protein 15)
- POU3F2 (POU class 3 homeobox 2)
- S100A9 (S100 calcium binding protein A9)
- ADGRV1 (adhesion G protein-coupled receptor V1)
- ATF4 (activating transcription factor 4)
